Gene list: CPC006 MCF7 24H-BRD-K68548958-20.0
Species: Homo sapiens
Database: Enrichr library LINCS L1000 Chem Pert
Set type: genes differentially expressed after treatment with a drug or compound
Resource: https://clue.io/

Up-regulated or higher (113):
ZNF93, ZP2, COLGALT2, ENC1, GAA, HLF, CCHCR1, FAM163A, WASHC4, PMM2, NUP214, CDH8, ZYX, HSPA13, ACTG1, APOE, HEBP1, RTN3, TMEM59L, COL19A1, ZNRF4, DUSP22, KCNK7, ZPBP, ARF6,
CALM1, ESRP1, PXMP2, DMRT1, ZZEF1, SLC25A46, KIRREL1, CRYZ, ZNF84, HRAS, LIG3, CREB3L1, FOXC2, ATG9A, CDC40, BRD4, ZNHIT1, BBS4, CCDC177, CRH, FBXO24, ARPC2, PSMB10, ZRSR2, HLTF,
ZSCAN16, TCERG1, DDIT4, GATA2, MAGI1, ATRAID, HRC, ELP4, IL16, CNOT4, PKP3, GFPT1, AUP1, CYP2A7P1, DGCR6L, SH3BP5, ARHGAP19, LINC03124, ZNF839, CAV2, FBLN1, FAH, FRS2, ARID4B, CEP83,
DST, EGR1, POLR1HASP, MTCL1, ESR1, CFLAR, NVL, ADH5, UBQLN2, ETV2, GTPBP8, ELAVL2, DDB2, TATDN2, H2BC8, ELK1, NOX4, PLCB3, STAT3, NR1H2, GDF10, FOXL1, MPC2, GNL3L, ARL4A,
ABI2, STXBP1, ZSCAN12, HTR3A, CAPZA2, FASTKD2, IL21R, CLASP2, ATP2B1, KBTBD2, LSM14A, TP53, FZD3

Down-regulated or lower (311):
GRAMD1C FRAT2 LSR CIAO3 NAV2 GDF2 LOC100287387 ATM IL1B STAT5B DNAJC6 CACNG2 DPAGT1 DYNC1H1 ABCC8 MTNR1B ARMC8 DAXX ARID3A NPAS1 FRAT1 ASB8 DEGS1 AMBRA1 GRIA2
ELF5 MRM2 RPL39L CHD9 ATP6V1C1 GPLD1 DENND5A OXCT1 COA1 AAK1 PNMT CRK FN3KRP POLR2C PIP4K2B TENT5A ARID1A ATP2B1 ATP6V1D ASNS DBN1 SACK1E CDHR5 COL4A6 DDOST
EPHA4 H2AC4 MBNL1 GABRA5 GARNL3 SATB1 HPCA CTNS HNRNPC CYP3A43 GAS7 CLTC ANKRD12 GK DHX9 ARAP3 CACNA1I ARSB CYP2C9 MFNG ANKRD13C-DT ANKHD1 GNA11 BCKDHB FERMT2
FXYD3 CDC123 GRK3 ITGB5 CD47 H2BC5 GPATCH3 ARL2 DNAAF1 ARFGEF2 FUBP1 ATP8B4 ARIH2 CLDN9 COL5A1 ASTN1 HGF ANKRD36BP2 HAMP PAFAH1B1 CDC14A ATP5MJ CNIH1 GPM6A FAM30A
AEBP1 CRISP3 GNPDA1 GTPBP4 GNB3 AMIGO2 EMP3 GFI1B KIF14 GMPR2 ANXA3 BCL2 KHDC4 FOLH1 CASP10 GPR25 ATN1 ACTA1 AMH BCAR3 EPHB4 GML DOK4 FUT2 ATXN7L3B
CALR ATP6V1A BAD ARL1 GNAS GOLGA7 GORASP2 DKC1 BICC1 WASF3 ADGRE3 PGGHG ELMO1 CEP97 ARHGDIB DMWD NRSN2 CES3 CDKL5 CYP51A1 CD7 ANKRD2 CDH18 EIF4G1 ANO10
AGXT CNOT4 TOMM34 CHI3L1 HARS2 PARP2 GFER CPA2 PRUNE1 USP7 CCDC91 ALAD GJB5 TOR1A ITGA2B DIO2 CNOT3 ARMC9 CHKA GPX7 CADM4 ARSL ADH5 HAL ALOX12B
AMD1 PPP1R13B DLX4 BACH1 CHML ADAM5 H2AZ2 EFHD2 CAMK2G BCL6 ANKLE2 XK ACTB ACOT13 ARHGAP15 CHIC2 EIF4EBP1 GTF2A1 ATP6V0A1 EPOR ARHGEF10 IL27RA CXCL1 APAF1 SLC2A9
COX6A1 ANXA5 FKBP15 ADGRA2 DNAJC9 GIP ARFIP1 ELOVL5 GSTA1 IL1R1 APPBP2 CNTLN ACTR3 LAGE3 ARHGEF40 CD84 LDLRAP1 CENPA ATP6AP2 CYP2D6 SMC4 DCAKD CD6 AP4S1 PEX11A
ARHGAP26 GM2A CD86 FGFR1 ALOX12 H2AC8 ADAM22 GNAO1 CHPT1 SLC37A4 CNOT8 GMIP NQO2 ALOX5 ANKRD27 HOXC4 SCNN1G ABAT ADCY1 IARS2 ADRB2 SLC14A2 CDC16 ABHD2 IKBKE
AP1M2 RET GUCY1A2 AJAP1 EIF2AK1 GUCA2B FGF18 ARMCX5 MTA1 BTN3A1 BABAM2 HROB ERI2 IFI44L AKAP8L PTPN21 H2AC6 CIC C2CD2 CXADR ACTR5 CHRNA4 KIAA0509 TFDP1 APP
EIF2B5 H2BC9 CACNG1 FLJ11292 PSME2 FCAR TIMM17B C7 ASB1 ENTPD4 NGRN CLEC5A DNAJC1 ADCK2 MYL9 ZC2HC1C NTRK2 COX5B KIFBP FGFR2 ADGRF5 CDC42EP3 RPN1 PTBP2 PTPRC
LRRC41 CCNC GABRG2 EED TRAM2 CRYBB1 NRTN ENOPH1 CLTCL1 NENF DDR1
